Organism: Homo sapiens
Source: Harmonizome dataset Carcinogenome Chemical Perturbation Carcinogenicity Signatures
Set type: small molecule perturbation
Association: gene-small molecule perturbation associations by differential expression of gene following small molecule perturbation
Measurement: gene expression by L1000 assay

Increased expression (32):
UBQLN2, E2F2, MYLK, PPP1R13B, RPP38, CXCL2, CYCS, ADRB2, INPP4B, RAB11FIP1, ABHD6, CBR3, GFOD1, SATB1, TXNL4B, SRC, UFM1, MAPKAPK5, GPATCH8, RPS6KA1, CHEK2, LCN2, RBBP7, DHRS11, GRWD1,
SLC25A46, MEST, SLC26A2, HAUS3, CYP24A1, DNAAF5, HOOK2

Decreased expression (19):
OXA1L, ZNF586, UBE3C, DNM1L, NGRN, TSPAN4, CASP7, HMG20B, CD58, CCNB2, MTFR1, FIS1, EIF5, TCEAL4, ACAA1, CD34, TM9SF3, ECHDC3, SNCA

Gene list: CRCGN009_HEPG2_24H:P10
dibenzo-p-dioxin 4.95 um perturbation at 24 h in HEPG2 (Carcinogenome)
